Gene set: Wt1 KO mouse GSE15326 sample 2248
Species: Mus musculus
Database: Enrichr library Gene Perturbations from GEO
Study: GSE15326
Set type: genes differentially expressed after knockdown, knockout, mutation or overexpression of the named gene
Resource: http://www.ncbi.nlm.nih.gov/geo/

Up-regulated or higher (317):
2010106E10Rik, 2310001H17Rik, 5930433N17Rik, Abca1, Abca8a, Abhd3, Acadsb, Acot1, Acox2, Acp5, Acsm3, Adamts15, Adamts1, Adgrf5, Adh1, Adrb2, AI845619, Akr1b7, Akr1c19, Alas1, Ambp, Ang, Angpt2, Anks4b, Anxa1,
Aplp2, Apol8, Aqp5, Aqp8, Arrb1, Asb13, Aspa, Atf3, Atosa, Atp1b1, Atp6v0d1, Avpr1a, B930025B16Rik, Bicc1, Blnk, Bmp4, Btg2, C2, C3, C4bp, Ca1, Ca2, Ca8, Calml4, Cbr3,
Ccdc3, Ccl2, Ccl20, Ccnl1, Ccrl2, Cd274, Cd34, Cdc42ep2, Cdhr5, Cebpb, Celsr1, Cfh, Chchd10, Chil4, Ckmt1, Clec2d, Clrn3, Cp, Cpeb4, Csrnp1, Cst3, Cst9, Ctsh, Cxcl1, Cxcl15,
Cxcl16, Cxcl2, Cxcl3, Cxcl5, Cyp2c65, Cyp2j6, Cyp3a13, Cyp4a12a, Cyp4b1, Cyp4f14, D5Wsu152e, Defb1, Degs2, Depp1, Dhcr7, Dhrs3, Dmbt1, Dpp7, Dsel, Dsp, Dusp1, Egr1, Ehf, Lbp, Elapor1,
Elf3, Epas1, Epb41l1, Erg28, Ermp1, Ethe1, Fabp1, Fam107a, Fam149a, Fam234a, Fbxo32, Fgfbp1, Fmo2, Fos, Fosb, Fxyd3, Gabarapl1, Gas2, Gc, Gbp2, Gbp2b, Gbp3, Gdf15, Glis3, Gm14226,
Gnptg, Golt1a, Gpd1l, Gpr160, Gsta1, Gstm1, Gstm2, Gstt1, Gstt3, Guca2a, H2ac18, H2bc13, H2bc22, H2bc4, H3c14, H3c15, H3c2, H4c2, H4c3, H4c8, Hbegf, Hcar2, Hmgcs2, Hmox1, Hnf4g,
Hpgd, Hpx, Hs3st1, Hsd17b14, Hspa1a, Hspa1b, Ier3, Ifit1bl1, Ifngr2, Il6, Insig1, Irf1, Isyna1, Jun, Junb, Kcne3, Rbp2, Klf2, Klhl13, Krt4, Lgals2, Lgals6, Lgals9, LOC100503146, LOC100503214,
LOC100505087, Lrrc26, Ltb, Lypd8, Lyplal1, Maff, Mafk, Maob, Mptx1, Mt1, Mtus1, Muc1, Myh10, Myo15b, Myo1a, Myo1d, Myo6, Nadk2, Naip1, Naip2, Naip6, Neu1, Neurl3, Nfkbia, Nfkbiz,
Ngf, Nipal1, Nts, Nupr1, Oplah, Otop3, P2ry6, Paqr8, Pccb, Pdk2, Pdzk1ip1, Pepd, Per1, Per2, Pgcka1, Pglyrp1, Pigr, Pik3r1, Pik3r3, Pip5k1b, Pkdcc, Pld1, Plekhh1, Plgrkt, Plin4,
Pllp, Pmaip1, Pof1b, Ppfibp2, Ppp1r13b, Ppp1r14d, Ppp1r15a, Ppp1r1b, Prkd1, Prr15l, Prss23, Ptger4, Ptp4a1, Pmp22, Rab32, Ranbp3l, Rasgef1b, Rasl11a, Rassf9, Rel, Relb, Rgs2, Rhou, Rhpn2, Rnase1,
Rnase4, Rnd2, Zfp36, Rorc, Rtl3, S100g, Scin, Sec16b, Sema4a, Sema4g, Serpina9, Sesn3, Sgpp2, Sh2d4a, Slc16a9, Gda, Slc37a1, Slc40a1, Slc44a3, Slc4a4, Spint1, Sprr2a1, Sprr2a2, Sptssb, St8sia4,
Stard5, Sult1a1, Sult1c2, Sult1d1, Tapbp, Tcp11l2, Tesk2, Tff2, Tff3, Tgm2, Thbs1, Thsd7a, Tinag, Tlr2, Tm4sf5, Tmem229b, Tmem236, Tmem50b, Tmigd1, Tmprss2, Tmt1b, Tnf, Tnfaip3, Tnfsf9, Tnxb,
Tom1, Tpp1, Tppp, Tppp3, Ttc39a, Ttr, Uap1l1, Ugt1a10, Ugt2b34, Ugt2b35, Ugt2b36, Utp14b, Vil1, Vnn3, Wnk4, Ypel2, Zfp36l1

Down-regulated or lower (283):
Zfp708, Ly6a, Mnd1, Xtbd1, Ackr3, Zik1, Raet1a, Cyp39a1, Timeless, Zfand4, Slc29a1, Gdpgp1, Arrdc3, Hmgn3, Haus1, Fst, Snhg12, Ces2e, Sparc, Tns4, Aldh1l2, Sigirr, Zfp189, Dse, Frmd4a,
Rab3b, Prl2c2, Igfbp3, E2f7, Gm2897, Sgcb, Rad51ap1, Psmc3ip, Snai2, Polr1f, 1700061I17Rik, Zwilch, Zfp647, Morc4, Lipo1, Kcnc2, Mcpt8, Prl2c3, Htra1, Nemp1, Mmp13, Anln, Pacrg, Rfc4, Jam2,
Gsto2, Rsl1, A630026N12Rik, Plk4, Eno3, Gzme, Gadd45a, Myl6b, 9230114K14Rik, Phc2, Txnip, Caap1, Parpbp, Gsdme, Shroom4, Ifi211, Mthfd2, Camkk2, Havcr2, Rbpj, Cep55, Rad51, Cenpe, Lockd, AI467606,
Abcb1b, Gatm, Rab11fip5, Gjb4, Hmga2-ps1, Slc4a11, Rgs19, Cldn18, Zfp322a, 5830408B19Rik, Chrnb1, Agpat4, Il1rn, Rnf217, Lratd1, Gsg1, Spag5, Kntc1, Prodh, Zfp119b, Slc7a11, Celf4, Zfp748, Atp10a, 1700086O06Rik,
Ect2, 6720475J19Rik, 6230424C14Rik, Chac1, Kifc5b, Zfp760, Padi4, Tmprss11e, Prkg2, Cks1b, Tshz1, Cenph, S100a16, Gchfr, Cenpi, 2010204K13Rik, Tslp, Gpt2, Fscn1, Mrc1, Ctbs, Slc43a3, Klra22, Lamb1, Ap1s2,
Pck2, Rad1, Nxt2, Nanos1, Trip13, Myc, Eri2, Tnnt2, Psph, Plscr2, Ehd4, Arap3, G0s2, Lamb3, Rpgr, F2r, Cadm1, Mterf1a, Zfp960, LOC100505088, Fxyd5, Cd53, Ppp3cc, Fbln2, Snhg6,
Chsy1, Plce1, Csgalnact2, Pycr1, Stbd1, Slc7a5, Dhh, Ampd3, Rtkn2, Ube2t, Knstrn, Add2, E230032D23Rik, Gm14434, Mmp3, Sspn, Nptx1, Rad18, Scoc, Ggta1, Cldn6, Qser1, Hmga2, Rasl11b, Pla2g4a,
Ptges, 1110046J04Rik, Cth, Cenpc1, Prkar2b, S100a14, Rin1, Selenom, Plod2, Abtb3, G2e3, Pimreg, Dok1, Jdp2, Ankrd49, Zfp26, Mir100hg, Ncapg, AA386476, Fam110c, 1700023H06Rik, Flywch2, Lrrc8c, Bmper, Mis18a,
Pdlim2, Pcolce2, Fbxo5, 9130008F23Rik, 4930503L19Rik, BC055324, Gm3373, Krt6a, Sprr2h, Igip, Dynap, Prrx2, Pold4, Gm19710, Gzmd, Padi2, Selenoh, Ifi202b, Rdx, Tdrkh, Pdcd7, Gpx8, Timp1, Haus5, Zbtb6,
Cysrt1, Zcchc10, Ska3, Fmnl3, Ube2c, Ephb6, Zfp930, Klra20, Igfbp4, Hebp1, Zfp157, Mmd, B4galt7, Btc, Pals2, Skp2, Cd276, Fcna, Mir17hg, Bbs12, Gm5141, Selp, Usp17la, Cda, Ptpn22,
0710001A04Rik, Rab31, Adss1, Krt23, Cdt1, AW046287, Slc12a1, Zfp365, Ca5b, Cdc6, Acsbg1, Sgo1, Procr, Myzap, Sh3bp2, Trib3, Prl, Cgref1, Syt7, Sh3yl1, Aqp1, Gadd45g, Zfp1006, Diaph3, Pdp1,
Trim15, Ifit2, Wipf1, Emp2, Ly6c1, Ddit4, Avil, Parvb
